Organism: Homo sapiens
Source: Enrichr library LINCS L1000 Chem Pert Consensus Sigs
Set type: genes differentially expressed after treatment with a drug or compound
Resource: https://maayanlab.cloud/sigcom-lincs/#/Download

Up-regulated or higher (241):
BAG2, SMC1A, SHMT2, TBL1X, IDH3A, WDR46, DRAM1, SEL1L3, CAVIN3, DLC1, PDZD2, IGF1, DHRS2, DAXX, CXCL14, C4BPB, ZNF593, TXNDC9, OAS3, RNFT1, NCAPD3, TFF3, EBNA1BP2, AIMP2, MIOS,
DDX56, TRMT13, BMP4, TIMM13, TUBB6, NOS3, WWC2, TMEM100, CEP76, RBPMS, ATG3, ELOVL2, ZBED2, ENO3, INHBE, MRPL15, CKAP2, GPSM2, SLC7A6, COL14A1, SORD, PRMT3, ODC1, TRAM2, F13A1,
KRT18, TTC39A, SPATS2L, TNS3, COL5A1, MTHFD2, SRM, PRPF4, KAZN, BCAR3, ITPR3, POLR3B, SFTPB, LY6E, EIF3B, ADI1, CNPY3, ASF1A, CACYBP, SAC3D1, PRMT5, UTP14A, NNMT, ENTR1, QPRT,
L1CAM, DDX19A, ANOS1, POLG2, GRB14, PSAT1, MRPL46, NOP56, MRTO4, FEN1, SLC30A1, IFI27, COL16A1, ABAT, GEMIN4, NFE2L2, MICALL1, TEAD4, PDLIM2, RPP40, PRNP, GDF15, DKC1, THY1, DDX39A,
ADGRG6, WDR77, LPL, BST2, CDK5R1, PSMD8, NDUFAF4, MTCL1, SLC3A2, KIF20A, PLK1, TSC22D3, LAMP5, HHEX, ZBED5, TIPIN, STC2, ACTA1, S100A10, TACC3, SF3B3, GREB1, POLR3K, NAT1, NAXD,
TIMP1, PBK, IGFBP1, PUM3, SERPINE1, ACP5, LCAT, ABCC10, BYSL, FAM216A, SLC20A1, TIMM17B, RUNX1, SUGP2, SEH1L, COL9A3, SRGAP2, NVL, MAEA, RUVBL1, HMOX1, SLC7A5, PRKCZ, FASTKD4, TSR1,
ADCY9, ASCC3, HOXA11, PDZK1, PROM1, WDR74, RRBP1, SLC7A11, TRIM37, BABAM1, MYC, RAB20, PAWR, TIMM9, RPL10, MRM2, PUDP, RRP15, TEFM, WT1, EXOSC8, BGN, RNPS1, FBLN2, CCDC86,
DCPH1, NR2F6, PSMC5, SPOCK2, RAB8A, ATIC, ATF1, RIOX2, PLOD3, TNNC1, MSLN, NFATC3, HAUS7, LCMT2, ECPAS, DOCK9, XPO7, GLRX2, ESRP2, PSMD11, MRPS12, MRPL16, CCN2, MX1, DNAJA3,
TRIB3, LAMP1, BCAT1, MRPL19, HSPA8, ARHGEF2, ASNS, NOL11, RHBDF1, FLNB, PLXNA2, PRPF19, HOMER1, PAK1IP1, GIN1, WWP2, TRIM14, ISG15, MRPL12, AOPEP, AMIGO2, LIPT1, PRPF3, ISLR, IFIT1,
ELAC2, SIAH2, IRAK1, MCM3, PWP1, SORL1, TUBGCP3, SLC25A32, GSTM3, ARHGEF10, PCK2, TPM1, PAFAH1B1, CALCA, PAXIP1, NQO1

Down-regulated or lower (247):
TNFSF10, PADI4, PPOX, PRTN3, IGLL1, TUBB2A, EIF5A, LYN, BEX4, FAM171A1, KLHL2, PDGFRA, S100A9, TCN1, CD74, SAT1, TFPI2, CAMP, GNG11, LPAR6, RGS1, SLC17A5, CAST, STEAP1, GABRP,
CRABP1, PFKL, PCBP2, IKZF1, MT1E, RCBTB2, INSM1, GZMH, GSTA1, PDGFD, RPS5, TGFBR3, HLA-B, SIRPA, TFDP2, SMAD1, CPA3, HLTF, REG3A, MGAM, HLA-DQA1, BNIP3L, RASGRP1, KDM3A, PADI2,
UCHL1, DLD, YPEL5, ANXA1, MXI1, CXADR, PTGER4, CRABP2, LCN2, IRF6, CREM, KRT15, SLC16A4, NOP53, CTSG, CCL20, BSG, REG1A, FCGBP, KCNJ2, YME1L1, RAB6B, ALOX5AP, RRAGD, SOX11,
FYB1, RIMS3, GRB7, YPEL1, MCTP1, ITGA8, MMP7, MMP1, TFPI, FABP7, PDZD8, TRIB2, DYNLT3, NFKBIE, LITAF, KRT5, GIMAP6, SLC6A8, PAQR6, NFIL3, BTG1, BIRC3, TMEM158, VTCN1, HSPA2,
RGS10, CEACAM8, RGS2, MLF1, WFDC2, ACTG2, BCL2A1, PIGR, GALNT1, HBP1, LTF, PDZK1IP1, LMBRD1, CXCL1, GSTP1, AKR1B10, ZNF264, AHDC1, CCL5, NFATC4, NDRG1, DEFA4, ARG1, CD59, ADRB2,
ENO2, PRG2, MS4A3, P4HA1, PELI2, NAMPT, GLRX, BPI, TSPAN7, MARCKS, S100A8, SUPV3L1, DEFB1, FAIM, IER3, PRKCH, CCNG1, CLCN3, KLHL24, VCAM1, CEACAM1, KRT19, DPYD, OLFM4, PFDN5,
TM4SF1, E2F2, RARRES1, CD96, NRN1, TM4SF20, PRAME, RTN3, CXCL8, SRGN, DHRS9, FCN1, PLA2G4A, ADM, BCL11A, CNN3, CSRP2, SFRP1, CTSD, CSGALNACT1, APLP1, RNASE3, CREG1, PNRC1, LTA4H,
AZU1, GJA1, CST7, PTPN22, ADD3, VGLL4, GNAS, GALC, GEM, ITGAM, SERPINI1, FABP5, DUSP8, BEX3, MMP8, SCPEP1, REG1B, DHRS7, LMOD1, PI3, COL6A3, GTPBP8, MGST3, CHGA, RORA,
DEFA5, IL18RAP, KIF1B, B4GALT5, OAT, CDC42, GSDMB, XCL1, KLRB1, CXCL12, PSME1, KRT81, FHOD3, IVNS1ABP, SLC2A3, CNN1, STC1, CCN5, CXCL2, CXCL3, JCHAIN, GBE1, CXCR4, CXCL5, ZFP36,
RNASE2, PTX3, AQP1, SDCBP, TNFAIP3, MDK, MYLK, C1RL, FOXG1, CSTA, NTS, DIPK1A, DEPP1, SOD2, MAFF, S100A12, CTNNB1, SCGB2A1, PRKAR2B, PTGS2, CRISP3, BTG3

Set: Olanzapine
